# TSPAN5

Organism: Homo sapiens
Source: CM4AI KOLF21J CRISPRi Gene Perturbation Atlas, Harmonizome

Up-regulated genes (239):
THRA, CLDN16, BPIFB1, PDE6A, FSD2, BTC, KCNAB3, FOXB2, SELE, LOC124902436, ZNF772, OCEL1, SPACA3, CSNK2A2IP, CA1, ACAT2, ATP8A1, POPDC2, SLC49A4, CRPPA, RTEL1, MAGED4B, KLF2, SYCP2, CENPM,
CIMAP1B, PTGER1, THEMIS, UBXN10, LAMB4, ZFP36L2, CSMD3, HRH4, KCNK7, NMNAT1, FGD2, FOXA2, CSTA, WFDC1, ABCG8, POU4F3, C1orf141, KCNQ5, ELFN2, TNNI3K, DEFB124, IVL, SPINK14, ABI3BP, TIMD4,
RBM48, CXorf58, ASB10, ZNF541, NPFFR1, ABHD10, RBP2, CCT2, KHDC3L, SLC35F4, SFTPD, ARHGEF7, TRPM8, CD6, PKP1, LGSN, ARID3B, SNX29, GCOM1, SPINK6, SLC2A13, TMPRSS9, SLC31A2, USP26, HES3,
PKD2, SGIP1, C10orf53, KIAA0232, ROBO4, FCRL5, PKD2L1, MAMDC4, NIPAL4, KDM2B, VGLL2, CSTF2T, SMCO3, LRG1, C6orf15, AIMP2, CTSG, POU3F2, ADO, GOLGA8T, ZNF35, MYBPHL, PDSS2, KNG1, NPAP1,
LRRN4CL, FAM107A, CLEC1A, XKR3, RNASE3, PRR29, KCNJ15, DLX3, CCDC88C, PID1, CTSO, KCNK3, SLC22A13, CCNDBP1, SLC17A8, F2, TRIM7, GALNTL5, ZNF540, ATP6V1D, HAT1, OXER1, FUT3, OTX2, IL1R1,
OSTN, EXOC1, GREP1, ZNF595, LECT2, ST18, VWA7, PGA5, ALOXE3, KIAA1755, PPEF2, ANXA2R, IQCF1, KCNK9, ARL6IP6, LIF, ACOT2, HEMK2, ARSI, WFDC5, ZAR1L, LRRC38, NPPA, RBM47, IL22RA1,
PMP2, SDCBP2, DEFB109B, DIRAS3, UBA6, TSPAN1, PDZRN4, XYLB, DVL2, FAAP100, HCFC1, ACR, C19orf67, MZB1, PCDHB13, UBE2L5, DRD3, CBR4, CFAP299, RAMACL, MAGEA2, FAM90A11, PRH2, MYH13, TBC1D8,
NMUR1, CIB3, DEMA1, CFAP184, TCF21, HSF4, LY6S, ACTL8, OR52N5, CST4, BRD3OS, SLC4A9, GIMAP4, CRIP2, HNF4A, ATP4B, ADH4, H4C12, IRX1, SLC35D3, PSMA8, SQOR, OLIG3, CYP3A43, MORC1,
NBPF8, NOX1, KRTAP5-2, PLB1, ACKR1, RNF38, NEDD1, OR52P1, PNOC, SAMD15, ZNF875, EDN2, IL1A, FOXJ1, TMEM71, ZNF467, SERPINA11, SDC4, PRSS54, KL, HIGD1C, SESN1, STAB1, SLC2A3, PLAAT3,
NTSR2, CACNG5, KCNA5, NOL11, TAS2R1, STIP1, RSPO1, BIN2, CORO6, OOSP1, PTBP1, GABRB1, MGAT4D, ANXA1
